Organism: Homo sapiens
Source: Enrichr library LINCS L1000 Chem Pert
Set type: genes differentially expressed after treatment with a drug or compound
Resource: https://clue.io/

Up-regulated or higher (147):
AASS ADH5 ADRA1A AHCYL2 AKAP8L ALDOB ANKRA2 ANKRD12 AP1M2 APEH APOA1 APOE AQP1 ASRGL1 ATG9A ATP6V0A1 ATP8A1 B9D2 BABAM2 BAP1 BCLAF1 BGN BTD C11orf71 C5
CA14 CAPN11 CAPZA2 CARMIL1 CAT CAV1 CCDC59 CCL17 CCND1 CD44 CD81 CD86 CDC40 CDHR1 CEP72 CEP97 CFH CHD8 CHMP1B CILP CLN3 CNMD COCH COLGALT2 CREB3L1
CTDP1 CUL9 CYLD DBH DDX42 DECR2 DICER1 DMAC2L DNAI2 DNASE1L1 DNTTIP2 EBF2 EDEM3 EGOT EP300 EPS8L1 ERLIN1 FAM131B FN1 FRMPD1 GAS2 GMPPA HBB HEBP1 HEMK1
HLF HLTF HNF4G HNRNPA3 HNRNPH2 HSP90B1 HTR5A HUS1 IER3IP1 IL16 IL21R INVS ITIH3 JAK3 JUN KLHL21 L1CAM LAMB4 LAP3 LDB1 LILRB3 LOX LOXL1 LST1 LYRM1
MAVS MELK MOG MVB12B MYO1F NABP1 NEU2 NREP OGT OPRM1 PHGDH PKP3 PLCE1 POLD4 PRCP PRDM5 PRPF4 PTK2B PTPN22 PTPN6 PTPRJ RBMX REEP5 RER1 RITA1
RNF34 RREB1 SH3BP5 SLC26A1 SLC35A1 SNCA SOX11 SPACA9 ST8SIA3 SYNGR3 TALDO1 TANC2 TCERG1 TCF12 TFPI TMEM258 TMT1A UBQLN2 UTP14A VIPAS39 XPNPEP2 ZNF586

Down-regulated or lower (95):
ACHE, ACOT7, ACTL7A, ADAMTS7, ADCK2, ADCY2, ADM, AGPAT1, AKR1C1, AKR1C3, AKT1, ANK1, AP3S2, APOBR, AQP1, ARFIP1, ARID5B, ASAP3, ASCL1, ASF1B, ASMTL-AS1, ASPH, ATP5PF, ATP6V0A2, ATXN10,
BLOC1S1, BRCA1, BRD4, BZW1, CACNB1, CCDC33, CCL5, CD209, CD63, CD80, CDK10, CDKN2D, CETN3, CHIC2, CHKA, CHRNG, CIB2, CNDP2, CNTNAP1, COPS7B, COPS8, CPNE6, CPOX, CYLD, DCTN1,
DDR2, DEFB1, DENR, DIAPH1, DNAH6, DOCK2, ECEL1, EIF1, EMC7, EPHX2, ERBB3, ETF1, EXTL1, FAM135A, FBN1, FEZ2, FFAR2, FN3K, GOLPH3L, GPD2, GRB10, HESX1, HIF3A, HNRNPL, ID2,
IFT74, IL1R1, IQGAP1, ITFG2, ITGB4, LEPR, LHCGR, MYDGF, NPR2, OGFOD3, OXA1L, PAK6, PHKB, RPL39L, SKIC2, SPAG7, TEAD3, XBP1, ZMYM2, ZNF593

Set: CPC006 SW948 6H-pifithrin- ?-10.0
